# CPC014 HCC515 6H-BRD-U00779237-10.0

Organism: Homo sapiens
Source: Enrichr library LINCS L1000 Chem Pert
Set type: genes differentially expressed after treatment with a drug or compound
Resource: https://clue.io/

Up-regulated or higher (97):
AAMDC, ABCE1, AGER, AGRN, AHCYL2, AJAP1, AKAP13, AKT2, APOE, ASTN2, ATF7IP, ATOSB, ATP6V0E1, BBIP1, BCL6, C11orf71, C2orf68, C2orf72, CADM4, CALD1, CAMK2B, CBLB, CCDC59, CCNC, CDH6,
CDK10, CDKN2D, CHML, CIB2, CLASP2, CLCN4, CNKSR1, COPZ1, CPNE6, CR2, CYP39A1, DICER1, DOCK2, DPT, DTX2, ECEL1, EDA, EI24, ELOC, ELP4, ENOX1, EPS8L2, EXOC1, FBXO24, FRS2,
GJB5, GLO1, GNG5, GORASP2, GPALPP1, GPATCH8, HCK, HSPB6, IER3IP1, ITGA10, ITGAE, ITPR2, KCNQ1, MARK1, MTHFR, MTMR2, NEU2, NOS2, NRF1, NRSN2, NRTN, NSUN6, PLEKHJ1, POU5F1P4, PPP2R5D,
PRCP, PRG4, PROM1, PSG7, PSMA2, RETREG2, RPAIN, RREB1, SASH3, SBSPON, SHTN1, SLC2A6, TAF1D, TCF12, TG, TGFB2, TGM2, TIPARP, TM4SF1, ZNF512B, ZSCAN18, ZSCAN2

Down-regulated or lower (176):
ABCA5, ABCA6, ABCD2, ADAM11, ADAM22, ADAMTSL3, ADCK2, ADCY10, ADH5, AGRP, AKAP13, ALX3, ALX4, AMACR, AMDHD2, ANGPTL2, ANKRD10, ANKRD27, ANXA5, AOAH, AOC4P, APEH, APLP2, ARG2, ARHGAP25,
ARHGAP32, ARL1, ARMC8, ARPC2, ARSB, ASMTL-AS1, ATG4B, ATP2B2, AUP1, AURKA, BBS9, BHLHE40, BNIP3L, BSPRY, BTG3, C3, CA4, CALU, CBR3, CCHCR1, CCKBR, CCN2, CCND3, CCNL1, CCT6A,
CCT8, CD163, CD47, CD6, CD84, CD86, CDC37, CENPC, CFLAR, CHI3L1, CHTOP, CKB, CLDN11, COPS7A, CPSF1, CREBL2, CRIM1, CRLF2, CROCC, CSF3, CSH1, CSNK2A1, CTF1, CTRL, CYP27B1,
CYP3A43, CYTH1, DAGLA, DAXX, DCLK2, DEGS1, DENND1C, DEPDC5, DLEU1, DMAC2L, DNAH9, DNAJA3, DNAJA4, DNAL4, DNALI1, DNASE1L1, DOC2B, EED, EGFR, EHD2, EIF2B1, EIF4G1, ELAC1, EML3, ERAP1,
FAM149A, FAM149B1, FAM153A, FCAR, FCHSD2, FDFT1, FGFR2, FKBP4, FKSG49, FLNB, FOXC2, FTCD, FUT7, GALNT7, GAS2, GAS2L1, GATA3, GGTLC2, GIMAP5, GJB1, GJC2, GK, GLE1, GNA12, GNAS,
GOSR1, GRB10, GUCA1A, HAND2, HDAC6, HEMK1, HIF1AN, HOMER2, HOXA2, HR, HROB, IL16, INAVA, JMJD6, JPT2, KHDC4, KIF14, KIF5C, KLHL21, LIPA, MAP2K5, MELK, MNAT1, NALF1, NNT,
NREP, OXA1L, PCM1, PHGDH, PPP6R1, PSIP1, RAB3GAP1, RAC2, RAD51C, RECK, RHOV, RPIA, RXYLT1, SH3BP5, SMNDC1, STAT5B, STUB1, SYPL1, TAPBP, TGM4, TIMP2, TMCO1, TOMM70, TSR3, WASHC5,
ZNF586
